Organism: Homo sapiens
Source: Enrichr library LINCS L1000 Chem Pert Consensus Sigs
Set type: genes differentially expressed after treatment with a drug or compound
Resource: https://maayanlab.cloud/sigcom-lincs/#/Download

Up-regulated or higher (244):
A2M, AAMDC, ACOX2, ACP5, ACTG2, ACTN1, ADAM10, ADAMTS1, ADH1B, AK1, ALG8, ALOX5, AMIGO2, AP1S2, APBA2, ATP2B4, BAD, BCHE, BMP7, BMPR1B, BTBD3, C1S, C3, CA10, CASP10,
CCL20, CCNB2, CCR2, CD74, CDC25B, CDKN2C, CELSR1, CENPE, CENPF, CFI, CLCA2, CLNS1A, CNN1, COL1A2, COL4A5, COL4A6, COLEC12, CPB1, CRISP3, CSGALNACT1, CTSB, CTSS, CTSZ, CX3CR1, CXCL1,
CXCL2, CXCL3, DACH1, DAPK1, DCAF6, DEGS1, DES, DLD, E2F2, EFHC1, EFNA5, EHF, ELP5, EPN2, ESR1, EYA2, FABP4, FAM120A, FAM171A1, FAP, FHL1, FHOD3, FKBP1A, FLRT3, FN1,
FOLR1, GALNT7, GAS1, GBP1, GLIPR1, GNAS, GPM6A, GPR65, GPX3, GRB7, GRIA2, GSAP, GSDME, HAVCR1, HLA-DQA1, HNMT, HOXD10, HS3ST3A1, HSPA8, IARS2, IDH3B, IFI16, IFITM3, IFRD2, IKBKE,
IPO13, ITGA4, ITGAE, ITGB6, JAG1, KCNMB1, KCNN2, KCTD5, KIF20A, KLHDC8A, KRT15, KRT7, KRT81, LAMC1, LBH, LGALS1, LGALS3BP, LMOD1, LPAR6, LRIG1, LSP1, LTF, LZTS3, MAP9, MCUB,
MEIS2, MMP11, MMP12, MMP7, MNDA, MNS1, MS4A4A, MS4A6A, MSMB, MSR1, MSRA, MTMR1, MYH11, MYLK, NEDD9, NKX3-1, NLGN1, NME4, NOX4, NR2F1, NR2F2, NRP1, NUSAP1, NVL, NXPE3,
P4HA1, PAK1, PARD3, PBX1, PCNT, PCP4, PDLIM5, PDZK1IP1, PFKM, PFN1, PHB2, PIEZO1, PITX1, PKM, PLAC8, PLCB4, PLCH1, PLEKHB1, PLEKHO1, PLN, PLTP, PNKP, PNMA8A, POLR2L, POMZP3,
PPFIA4, PPP2R3A, PRAME, PRKACA, PRKAR2B, PRP4K, PRUNE2, PTN, PTPRM, PTPRO, RAB23, RERE, RIN2, RIPK4, RNF167, RNH1, ROGDI, RRM2, SEMA3C, SERPINA3, SFRP1, SFRP4, SHISAL1, SHOX2, SLC16A4,
SLC44A4, SLC47A1, SLC6A8, SNRPB, SORBS1, SOX11, SPAG6, SPARC, SPP1, SRC, SRPX, STC1, SVIL, SYNC, TARBP1, TFPI2, TGFB1I1, TGFBI, TGM2, THAP12, TMEM158, TNC, TNFSF10, TNPO2, TOX3,
TPM2, TPM4, TRAPPC3, TRIM14, TRIP6, UBE2M, UBP1, UCP2, USP7, VTCN1, WASF1, WFDC2, WFS1, WNT5A, WT1, WWTR1, YBX3, YME1L1, ZNF266

Down-regulated or lower (241):
AADAC, ABLIM1, ACAA2, ACSL1, ACSL5, ADAM28, ADD3, ADGRF5, ADGRG2, ADIRF, ADM, APOB, AQP9, AREG, ARG1, ASS1, ATF3, ATP6V1C1, AZGP1, BATF, BGN, BID, BMP4, BMP6, C4BPA,
CA2, CASP2, CD36, CD55, CDKN1A, CDO1, CDSN, CEP57, CFD, CFH, CHRNA3, CHST2, CIAO3, CLDND1, CLEC3B, CLU, COL9A3, COLEC11, COPZ2, CPE, CPS1, CPT1A, CRIP1, CRISPLD2, CSNK2A2,
CSRP2, CSTA, CTH, CXCL14, CYP26B1, DAAM2, DACT1, DDIT3, DDIT4, DHRS2, DKK1, DLK1, DNAJB6, DNASE1L3, DOCK9, DPH2, DSG1, EGLN3, EIF2S3, EIF5A, ELANE, ENPP1, ENPP4, EPB41L4B, EPCAM,
EVA1B, EZR, F2RL1, FBXO2, FEZ1, FGFR3, FKBP1B, FKBP5, FNBP1, GAL, GAS7, GCH1, GJA1, GLA, GLUL, GNA15, GOLT1B, GPR137B, GPX2, GPX7, GSTM3, GSTP1, HAL, HBB, HERPUD1,
HILPDA, HMGCS2, HNRNPL, HOPX, HPRT1, HSD11B1, HSD17B2, HYAL1, ICAM2, IER5, IFI27, IFI6, IKZF1, IL17RB, INSR, ITM2A, ITM2C, JADE3, KCNJ8, KCNMB4, KLF6, KLHL24, KLK10, KLK6, KLK7,
L1TD1, LAMP5, LGALS4, LPAR1, LSM5, LXN, LYPLA1, MAB21L2, MAFG, MAGEA3, MAGT1, MAP1LC3B, MAPK13, MATN2, MEF2C, MFAP3L, MGLL, MMP1, MN1, MRPL11, MT1E, MT1F, MT1G, MT1H, MT1HL1,
MT1M, MT1X, MT2A, MTUS1, NFATC3, NFATC4, NFKB2, NPIPB3, NUDT9, NUTF2, OGDHL, OPHN1, ORM1, PAPSS2, PDE1A, PDE2A, PDGFD, PF4, PHLDA1, PIR, PKP2, PLAAT3, PLCG2, PLCXD1, PLK1,
PLPP1, PMAIP1, PNP, PPBP, PPIF, PPP1R16B, PRKCH, PRKCQ, PRSS3, RAB21, RAB25, RAPGEF5, RASSF2, RBM34, RCAN1, RELB, RGS2, RGS5, RHOBTB3, RPA3, RRAGD, S100A12, S100P, SC5D, SCGN,
SDC4, SEC14L1, SELL, SERPINA1, SERPINB9, SKAP2, SLC17A5, SLC1A1, SLC31A2, SLC39A14, SLC39A8, SLCO4A1, SPINK1, SPINK2, SRD5A1, STAR, SWAP70, SYBU, TCF4, TENT5A, TF, THY1, TM4SF4, TMEM14A, TMEM45A,
TMT1A, TPBG, TPD52, TRIM29, TSC22D3, TSPAN7, TTC39A, TTR, UGT2B28, UPP1, VWF, WBP1L, XBP1, XPNPEP1, ZNF586, ZW10

Gene set: Enoxolone
